# tolnaftate-2001

Organism: Homo sapiens
Source: Harmonizome dataset CMAP Signatures of Differentially Expressed Genes for Small Molecules
Set type: small molecule perturbation
Association: gene-small molecule associations by differential expression of gene following small molecule perturbation
Measurement: gene expression by microarray

Increased expression (100):
- ANKRD12 (ankyrin repeat domain 12)
- APAF1 (apoptotic peptidase activating factor 1)
- APOC4 (apolipoprotein C4)
- ARHGAP4 (Rho GTPase activating protein 4)
- ART1 (ADP-ribosyltransferase 1)
- AZI2 (5-azacytidine induced 2)
- BCLAF1 (BCL2 associated transcription factor 1)
- CCPG1 (cell cycle progression 1)
- CEACAM5 (CEA cell adhesion molecule 5)
- CHORDC1 (cysteine and histidine rich domain containing 1)
- CIAO1 (cytosolic iron-sulfur assembly component 1)
- CLCN3 (Cl-/H+ antiporter 3)
- CLCN7 (Cl-/H+ antiporter 7)
- COX5B (cytochrome c oxidase subunit 5B)
- CPA4 (carboxypeptidase A4)
- CRCP (CGRP receptor component)
- CTSS (cathepsin S)
- CUL4A (cullin 4A)
- CYB561 (cytochrome b561)
- DUSP2 (dual specificity phosphatase 2)
- EFNA5 (ephrin A5)
- EFNB3 (ephrin B3)
- EID1 (EP300 interacting inhibitor of differentiation 1)
- EIF4E (eukaryotic translation initiation factor 4E)
- ELOC (elongin C)
- ENTREP1 (endosomal transmembrane epsin interactor 1)
- EPM2AIP1 (EPM2A interacting protein 1)
- EPS15 (epidermal growth factor receptor pathway substrate 15)
- ERLIN2 (ER lipid raft associated 2)
- ERN1 (endoplasmic reticulum to nucleus signaling 1)
- FAM3C (FAM3 metabolism regulating signaling molecule C)
- FKTN (fukutin)
- GDF11 (growth differentiation factor 11)
- GNA11 (G protein subunit alpha 11)
- GNAQ (G protein subunit alpha q)
- GPALPP1 (GPALPP motifs containing 1)
- GPR12 (G protein-coupled receptor 12)
- HADHA (hydroxyacyl-CoA dehydrogenase trifunctional multienzyme complex subunit alpha)
- IGKV1D-13 (immunoglobulin kappa variable 1D-13)
- IRAK3 (interleukin 1 receptor associated kinase 3)
- IRF2 (interferon regulatory factor 2)
- ITM2B (integral membrane protein 2B)
- KLHL20 (kelch like family member 20)
- KRR1 (KRR1 small subunit processome component)
- KTN1 (kinectin 1)
- LAMP2 (lysosome associated membrane protein 2)
- LIN7C (lin-7 cell polarity scaffold C)
- LOC202181
- LPP (LIM domain containing preferred translocation partner in lipoma)
- LTN1 (listerin E3 ubiquitin protein ligase 1)
- MAN1A1 (mannosidase alpha class 1A member 1)
- MAP2K2 (mitogen-activated protein kinase kinase 2)
- MBD3 (methyl-CpG binding domain protein 3)
- MGRN1 (mahogunin ring finger 1)
- MICALL1 (MICAL like 1)
- MPHOSPH9 (M-phase phosphoprotein 9)
- NAAA (N-acylethanolamine acid amidase)
- NACA4P (NACA family member 4, pseudogene)
- NCR2 (natural cytotoxicity triggering receptor 2)
- NHLRC2 (NHL repeat containing 2)
- NRBP1 (nuclear receptor binding protein 1)
- PLCD1 (phospholipase C delta 1)
- PPP2R1B (protein phosphatase 2 scaffold subunit Abeta)
- PTP4A1 (protein tyrosine phosphatase 4A1)
- QTRT2 (queuine tRNA-ribosyltransferase accessory subunit 2)
- RBMS1 (RNA binding motif single stranded interacting protein 1)
- RECK (reversion inducing cysteine rich protein with kazal motifs)
- RIF1 (replication timing regulatory factor 1)
- ROCK2 (Rho associated coiled-coil containing protein kinase 2)
- RPL14 (ribosomal protein L14)
- RPL37A (ribosomal protein L37a)
- RPL38 (ribosomal protein L38)
- RPS11 (ribosomal protein S11)
- RPS6KB1 (ribosomal protein S6 kinase B1)
- RRN3 (RNA polymerase I transcription factor RRN3)
- SDHAF3 (succinate dehydrogenase complex assembly factor 3)
- SEC23B (SEC23 homolog B, COPII component)
- SLC16A1 (solute carrier family 16 member 1)
- SLC19A1 (solute carrier family 19 member 1)
- SORL1 (sortilin related receptor 1)
- SRSF11 (serine and arginine rich splicing factor 11)
- SUCLG2 (succinate-CoA ligase GDP-forming subunit beta)
- SUGP1 (SURP and G-patch domain containing 1)
- SUMO1 (small ubiquitin like modifier 1)
- TANK (TRAF family member associated NFKB activator)
- TMA16 (translation machinery associated 16 homolog)
- TMPRSS6 (transmembrane serine protease 6)
- TRAPPC11 (trafficking protein particle complex subunit 11)
- TTC23 (tetratricopeptide repeat domain 23)
- TTLL4 (tubulin tyrosine ligase like 4)
- UBA2 (ubiquitin like modifier activating enzyme 2)
- UBE2NL (ubiquitin conjugating enzyme E2 N like (gene/pseudogene))
- UBXN2B (UBX domain protein 2B)
- USF2 (upstream transcription factor 2, c-fos interacting)
- USP12 (ubiquitin specific peptidase 12)
- VAMP1 (vesicle associated membrane protein 1)
- WIZ (WIZ zinc finger)
- YIPF4 (Yip1 domain family member 4)
- ZC3H7B (zinc finger CCCH-type containing 7B)
- ZNF160 (zinc finger protein 160)

Decreased expression (100):
- VPS39 (VPS39 subunit of HOPS complex)
- KIZ (kizuna centrosomal protein)
- PPP6R3 (protein phosphatase 6 regulatory subunit 3)
- LINC00339 (long independently transcribed non-coding RNA 339)
- SLC35H1 (solute carrier family 35 member H1)
- HRAS (HRas proto-oncogene, GTPase)
- CRYBB2P1 (crystallin beta B2 pseudogene 1)
- IFIT2 (interferon induced protein with tetratricopeptide repeats 2)
- ANXA2P2 (annexin A2 pseudogene 2)
- CLDND1 (claudin domain containing 1)
- STAU2 (staufen double-stranded RNA binding protein 2)
- COG7 (component of oligomeric golgi complex 7)
- SRRD (SRR1 domain containing)
- ERO1A (endoplasmic reticulum oxidoreductase 1 alpha)
- PEF1 (penta-EF-hand domain containing 1)
- PDXDC1 (pyridoxal dependent decarboxylase domain containing 1)
- CDC45 (cell division cycle 45)
- SEMA4A (semaphorin 4A)
- CLDN15 (claudin 15)
- SLC25A22 (solute carrier family 25 member 22)
- ASH1L (ASH1 like histone lysine methyltransferase)
- BIN2 (bridging integrator 2)
- RAB4B (RAB4B, member RAS oncogene family)
- HS1BP3 (HCLS1 binding protein 3)
- MAPKBP1 (mitogen-activated protein kinase binding protein 1)
- WDR46 (WD repeat domain 46)
- SLC50A1 (solute carrier family 50 member 1)
- SIAH2 (siah E3 ubiquitin protein ligase 2)
- LSM7 (LSM7 homolog, U6 small nuclear RNA and mRNA degradation associated)
- ABHD18 (abhydrolase domain containing 18)
- SIRAL2 (SIR2 antiphage like 2)
- ABCF3 (ATP binding cassette subfamily F member 3)
- BST1 (bone marrow stromal cell antigen 1)
- GOLM1 (golgi membrane protein 1)
- IDH3G (isocitrate dehydrogenase (NAD(+)) 3 non-catalytic subunit gamma)
- GPN2 (GPN-loop GTPase 2)
- USB1 (U6 snRNA biogenesis phosphodiesterase 1)
- STK25 (serine/threonine kinase 25)
- KDM1A (lysine demethylase 1A)
- CLPB (ClpB family mitochondrial disaggregase)
- PLOD1 (procollagen-lysine,2-oxoglutarate 5-dioxygenase 1)
- RNF146 (ring finger protein 146)
- GSR (glutathione-disulfide reductase)
- LIMD2 (LIM domain containing 2)
- CDIP1 (cell death inducing p53 target 1)
- RNF130 (ring finger protein 130)
- PSMC3 (proteasome 26S subunit, ATPase 3)
- AATF (apoptosis antagonizing transcription factor)
- MSL2 (MSL complex subunit 2)
- DHX38 (DEAH-box helicase 38)
- ATG4A (autophagy related 4A cysteine peptidase)
- DGCR11 (DiGeorge syndrome critical region gene 11)
- RNF113A (ring finger protein 113A)
- CCNA1 (cyclin A1)
- BCAP31 (B cell receptor associated protein 31)
- ANXA6 (annexin A6)
- GTF3C4 (general transcription factor IIIC subunit 4)
- CDK5 (cyclin dependent kinase 5)
- SAP30L (SAP30 like)
- PCTP (phosphatidylcholine transfer protein)
- IFITM3 (interferon induced transmembrane protein 3)
- ITFG1 (integrin alpha FG-GAP repeat containing 1)
- SLC16A10 (solute carrier family 16 member 10)
- VPS28 (VPS28 subunit of ESCRT-I)
- KRI1 (KRI1 homolog)
- APH1A (aph-1A gamma-secretase subunit)
- PAFAH1B3 (platelet activating factor acetylhydrolase 1b catalytic subunit 3)
- CCL2 (C-C motif chemokine ligand 2)
- SDHA (succinate dehydrogenase complex flavoprotein subunit A)
- TDP1 (tyrosyl-DNA phosphodiesterase 1)
- CMAS (cytidine monophosphate N-acetylneuraminic acid synthetase)
- LGALS1 (galectin 1)
- TDRD7 (tudor domain containing 7)
- ZNF263 (zinc finger protein 263)
- TFAP4 (transcription factor AP-4)
- ADM (adrenomedullin)
- CTNNAL1 (catenin alpha like 1)
- PDSS2 (decaprenyl diphosphate synthase subunit 2)
- TRAPPC14 (trafficking protein particle complex subunit 14)
- NCF2 (neutrophil cytosolic factor 2)
- LUC7L (LUC7 like)
- ATF3 (activating transcription factor 3)
- NAGK (N-acetylglucosamine kinase)
- VILL (villin like)
- LMAN2L (lectin, mannose binding 2 like)
- HNRNPF (heterogeneous nuclear ribonucleoprotein F)
- UNC93B1 (unc-93B1 regulator of TLR signaling)
- EIF2S3 (eukaryotic translation initiation factor 2 subunit gamma)
- CYBA (cytochrome b-245 alpha chain)
- BATF (basic leucine zipper ATF-like transcription factor)
- CCNL2 (cyclin L2)
- APOBR (apolipoprotein B receptor)
- PEX26 (peroxisomal biogenesis factor 26)
- IGLL3P (immunoglobulin lambda like polypeptide 3, pseudogene)
- CPNE1 (copine 1)
- DOK3 (docking protein 3)
- S100A10 (S100 calcium binding protein A10)
- DNAJC7 (DnaJ heat shock protein family (Hsp40) member C7)
- AGO3 (argonaute RISC catalytic component 3)
- MAFB (MAF bZIP transcription factor B)
